Organism: Homo sapiens
Source: Harmonizome dataset Tahoe Therapeutics Tahoe 100M Perturbation Atlas
Set type: drug perturbation
Association: gene-drug perturbation associations by differential expression of gene following drug perturbation
Measurement: gene expression by RNA-seq

Increased expression (100):
ACTG1, EEF2, LGR5, VCL, FTH1, TLE4, MYCN, RNF213, SIK2, CEMIP, BPTF, PDE10A, LPP, TPST1, PDE3A, PTPRK, SRRM2, STK38L, ZSWIM6, HIVEP2, INTS6, ARID5B, GLCCI1, EGR1, TRIB2,
RPL7A, LPIN1, SLC16A3, NR4A3, PTPRE, NPAS2, PLEKHA4, TCF7L2, PLPP1, VEGFA, PLAT, NFE2L1, FHL2, B2M, RPS17, SLIT2, FAM107B, PDE4D, AMOTL1, TIMP2, FERMT2, FN1, SPTBN1, ADGRB3, GAB2,
BCAS3, MCL1, CALR, TBX2, TPM1, SLC38A2, ANKS1B, ITPR2, MAGI2, FMN1, DLG5, CDK6, ZC3H13, SPTAN1, FNDC3A, PABPC1, BRD2, MYH9, EEF1G, RASSF8, THBS1, PPP1R15A, SPARC, NR4A1, RPL4,
PNN, RUNX1T1, ANKRD12, KLHL13, CD55, SUPT5H, PCDH17, DNAJC5, MYO1E, HSPA8, GRK5, RPL3, SMAD3, SEPTIN9, ZKSCAN1, NAALADL2, RPL19, PCBP2, PCNX4, JUP, ADAMTS9, COL4A2, MMP2, ATRX, VGF

Decreased expression (100):
- DDX1 (DEAD-box helicase 1)
- IGF2 (insulin like growth factor 2)
- VIM (vimentin)
- HSPA5 (heat shock protein family A (Hsp70) member 5)
- GULP1 (GULP PTB domain containing engulfment adaptor 1)
- PTMA (prothymosin alpha)
- HELZ (helicase with zinc finger)
- RBMS3 (RNA binding motif single stranded interacting protein 3)
- GAPDH (glyceraldehyde-3-phosphate dehydrogenase)
- BMPR2 (bone morphogenetic protein receptor type 2)
- FNBP1 (formin binding protein 1)
- NPEPPS (aminopeptidase puromycin sensitive)
- COL3A1 (collagen type III alpha 1 chain)
- KDM3A (lysine demethylase 3A)
- LSAMP (limbic system associated membrane protein)
- RBPJ (recombination signal binding protein for immunoglobulin kappa J region)
- RPL34 (ribosomal protein L34)
- HMGB2 (high mobility group box 2)
- WDR45B (WD repeat domain 45B)
- KPNB1 (karyopherin subunit beta 1)
- MSI2 (musashi RNA binding protein 2)
- AKAP12 (A-kinase anchoring protein 12)
- OGA (O-GlcNAcase)
- FAM13A (family with sequence similarity 13 member A)
- RPLP1 (ribosomal protein lateral stalk subunit P1)
- SMURF2 (SMAD specific E3 ubiquitin protein ligase 2)
- NAMPT (nicotinamide phosphoribosyltransferase)
- LRFN5 (leucine rich repeat and fibronectin type III domain containing 5)
- TAF1D (TATA-box binding protein associated factor, RNA polymerase I subunit D)
- SPAG9 (sperm associated antigen 9)
- BIRC6 (baculoviral IAP repeat containing 6)
- SOS1 (SOS Ras/Rac guanine nucleotide exchange factor 1)
- AKT3 (AKT serine/threonine kinase 3)
- PTPRM (protein tyrosine phosphatase receptor type M)
- HIP1 (huntingtin interacting protein 1)
- HIF1A (hypoxia inducible factor 1 subunit alpha)
- COL1A1 (collagen type I alpha 1 chain)
- FNDC3B (fibronectin type III domain containing 3B)
- LCORL (ligand dependent nuclear receptor corepressor like)
- CANX (calnexin)
- S100A6 (S100 calcium binding protein A6)
- NDRG1 (N-myc downstream regulated 1)
- MARCHF6 (membrane associated ring-CH-type finger 6)
- SCD (stearoyl-CoA desaturase)
- STARD4 (StAR related lipid transfer domain containing 4)
- SBF2 (SET binding factor 2)
- PPM1D (protein phosphatase, Mg2+/Mn2+ dependent 1D)
- HILPDA (hypoxia inducible lipid droplet associated)
- PTK2 (protein tyrosine kinase 2)
- CCND1 (cyclin D1)
- CDC27 (cell division cycle 27)
- PAN3 (poly(A) specific ribonuclease subunit PAN3)
- AP3B1 (adaptor related protein complex 3 subunit beta 1)
- PALM2AKAP2 (PALM2 and AKAP2 fusion)
- SSH2 (slingshot protein phosphatase 2)
- MEF2A (myocyte enhancer factor 2A)
- UBA6 (ubiquitin like modifier activating enzyme 6)
- MAP3K2 (mitogen-activated protein kinase kinase kinase 2)
- LMNA (lamin A/C)
- RAB1A (RAB1A, member RAS oncogene family)
- SEC31A (SEC31 homolog A, COPII component)
- RIOK3 (RIO kinase 3)
- PACS1 (phosphofurin acidic cluster sorting protein 1)
- H1-0 (H1.0 linker histone)
- NALF1 (NALCN channel auxiliary factor 1)
- IGFBP3 (insulin like growth factor binding protein 3)
- QKI (QKI, KH domain containing RNA binding)
- EXT1 (exostosin glycosyltransferase 1)
- FOXK2 (forkhead box K2)
- KMT2E (lysine methyltransferase 2E (inactive))
- TCF12 (transcription factor 12)
- NPR2 (natriuretic peptide receptor 2)
- GOLGA4 (golgin A4)
- ACBD3 (acyl-CoA binding domain containing 3)
- WAC (WW domain containing adaptor with coiled-coil)
- MYO6 (myosin VI)
- RPS6KC1 (ribosomal protein S6 kinase C1)
- DYRK1A (dual specificity tyrosine phosphorylation regulated kinase 1A)
- TMSB10 (thymosin beta 10)
- USP3 (ubiquitin specific peptidase 3)
- ARIH1 (ariadne RBR E3 ubiquitin protein ligase 1)
- TNKS (tankyrase)
- RHOBTB3 (Rho related BTB domain containing 3)
- TENT5A (terminal nucleotidyltransferase 5A)
- ZMYM2 (zinc finger MYM-type containing 2)
- RTN4 (reticulon 4)
- AHR (aryl hydrocarbon receptor)
- TET2 (tet methylcytosine dioxygenase 2)
- MAP4 (microtubule associated protein 4)
- CEP350 (centrosomal protein 350)
- TIMP3 (TIMP metallopeptidase inhibitor 3)
- TOP2A (DNA topoisomerase II alpha)
- ASH1L (ASH1 like histone lysine methyltransferase)
- PKM (pyruvate kinase M1/2)
- ARID4B (AT-rich interaction domain 4B)
- PICALM (phosphatidylinositol binding clathrin assembly protein)
- NUP153 (nucleoporin 153)
- SMG7 (SMG7 nonsense mediated mRNA decay factor)
- EIF1 (eukaryotic translation initiation factor 1)
- MON2 (MON2 regulator of endosome-to-Golgi trafficking)

Set: IQ 1_CHP-212
IQ 1 perturbation in CHP-212 cell line (Tahoe Therapeutics)
